Tazobactam-1500 mg/kg in CMC-Rat-Spleen-3d
Rattus norvegicus, Enrichr library DrugMatrix

Set type: genes differentially expressed in rat or human cells and tissues after a compound
Resource: https://ntp.niehs.nih.gov/drugmatrix/

Up-regulated or higher (294):
Abhd8, Abi1, Acp5, Acta2, Adgre5, Adss2, Aldh3a2, Alox15, Ankrd13c, Anp32e, Anxa1, Arf4, Arpc1b, Asic3, Atp1b3, Atp5f1c, Atp5mc2, Atp5pb, Atp5po, Baat, Bcap31, Bcas2, Brd2, Bst1, Btf3,
C17h6orf62-ps1, C1qb, C1qbp, Ca2, Calm2, Cblb, Ccdc47, Ccl5, Ccl6, Ccni, Ccnt2, Cd36, Cd48, Cd53, Cd63, Cd8a, Cdc42, Cdc50a, Cdh1, Cdv3l1, Cept1, Cert1, Cfl1, Chtopl1, Clec4a3,
Clta, Cltc, Cmpk1, Col4a1, Copa, Coro7, Cox5a, Cp, Cpeb4, Cr1l, Crlf3, Cs, Csrp1, Cstb, Ctla2a, Ctsc, Ctss, Ctsz, Cul3, Cycs, Dazap1, Ddx6, Degs1, Dek, Dennd5a,
Dnaja2, Dnajc9, Dock8, Dstn, Dusp7, Dynll1, Ece1, Eef1g, Eif2s2, Eif5b-ps1, Emb, Ets1, Evi2a, Ewsr1, Fcmr, Fech, Fgf9, Fgl2, Fnbp4, Fth1, Gabarap, Gadd45a, Gdi2, Ghdc, Glod5,
Gspt1, Gsta2, Gypc, H2az2, Hectd1, Hemgn, Hfe, Hipk1, Hmga2, Hmgb2, Hmox1, Hnrnpa1, Hnrnpf, Hnrnpk, Hnrnpm, Hp1bp3, Hprt1, Hsbp1, Hspa5, Hspe1, Ibsp, Id3, Idh3g, Ifngr1, Il2rg,
Inhbe, Inpp5b, Inpp5f, Irf1, Irf2bpl, Itgb2, Katnbl1, Kdelr2, Kel, Pnp, Ldhal1, LOC100910973, LOC120102456, LOC366772, LOC498277, LOC641523, LOC685548, Lrrfip1, Ltbp4, Lyz2, Marchf6, Mgp, Mki67, Morc3, Mpc1,
Mrfap1, Mrps5, Mycbp2, Myh9, Ndel1, Ndfip1, Nedd4, Cbfb, Ninj1, Nit1, Notch2, Npm1, Npy, Nrep, Nudt21, Nxt1, Oxa1l, P4hb, Pabir1, Pcbp1, Pdia3, Pecr, Peli1, Pgap6, Phf2,
Pilrb2l2, Pkib, Pklr, Plac8, Pnpla2, Pnrc1, Pnrc2, Pon2, Popdc2, Ppp1cc, Ppp2r1b, Prdx1, Prdx2, Psma1, Psma4, Psma6, Ptcd3, Ptpn11, Ptprc, Pum2, Rab11b, Rab5if, Rack1, Rad23b, Ranbp9,
Rb1, Rbm25, Rbm3, Rbm39, Rere, Resf1, Rheb, Rhoa, Rnf10, Rnf130, Rpl10, Rpl10a, Rpl12, Rpl29, Rps19, Rps5, Rps7-ps20, Rps8, Rpsa, Rraga, Rsad2, RT1-Da, Sash3, Sdcbp, Sdhd,
Sec11a, Selenof, Selenop, Serpinb9, Serpini2, Shisa5, Shmt2, Slc25a3, Slc25a36, Slc40a1, Slpi, Sltm, Slu7, Smim14, Snrpb, Snrpel1, Snx2, Snx3, Snx5, Son, Srgn, Srrm2, Srsf11, Srsf5, Stmp1,
Swi5, Sypl1, Tacr1, Tcf7, Tcp11l2, Tfrc, Tln2, Tmcc2, Tmed2, Tmem176a, Tnrc6a, Top1, Tpm4, Trak2, Tram1, Trim5, Trir, Tspan3, Ttyh3, Tuba1b, Txn1, Uba2, Ube2b, Ucp2, Uhrf2,
Uqcrc2, Uqcrh, Usp14, Vamp4, Vamp5, Vcam1, Vdac3, Vmp1, Vps51, Wbp2, Wdr1, Xpo7, Ybx1, Ybx3, Ypel4, Zcchc7, Zfp36, Zfp36l1, Zfx

Down-regulated or lower (306):
Abcf1, Acly, Actl6a, Ada, Adam15, Add3, Adprs, Aif1, Akr1a1, Alas2, Amigo3, Anapc15, Anapc2, Anp32a, Ap2m1, Arap1, ARD1, Arhgap45, Arhgef3, Arl6ip5, Arrb2, Arrdc1, Atg101, Atg16l1, Atp13a1,
Atp1b1, Atp5mc3, Atp6v0b, Bacc1, Baz1b, Bloc1s2, Bri3, Bsg, C1qa, Cabin1, Capg, Cavin3, Cbll1, Cbx6, Cc2d1b, Ccdc22, Cd3d, Cd74, Cdipt, Cggbp1, Chd3, Cib1, Clic2, Clk4, Cln6,
Clpp, Cnp, Cog2, Cope, Cops4, Copz1, Coro1b, Cotl1, Cox14, Cox19, Cox7a2l, Csde1, Ctdsp1, Cuta, Cxcl12, Cyb561a3, Dctpp1, Dennd4b, Dhrs1, Diaph1, Dis3l, Dnajc15, Dnase1l3, Dnpep, Dpp7,
Dus1l, Dusp11, Dync1li2, Ehd2, Eif2s1, Eif3g, Eif3h, Emc10, Erp29, Etf1, Eva1b, Exosc4, Fam98a, Fbxw5, Fcgr3a, Fcgrt, Fcna, Fcnb, Fdx2, Fkbp11, Flna, Gadd45gip1, Gda, Gga3, Git2,
Glul, Gmfg, Gnb1, Gpat4, Gpr21, Gpsm3, Gpx3, Gstp1, Gstt3, Hbs1l, Hcfc1r1, Hip1, Hspa8, Htra1, Icam2, Ip6k1, Isyna1, Itm2c, Itpa, Jak3, Kcnn4, Kdm5b, Klc1, Klc2, Kmt2b,
Lamp1, Lamtor4, Lat, Ldha, Lgals1, Limd2, Lime1, LOC682217, Lsp1, Lyl1, Maml3, Manbal, Map2k5, Mbd3, Mcpt1, Mif, Mpnd, Mpp1, Mrpl16, Mrpl28, Mrps24, Msrb1, Mtarc2, Mvd, Mvk,
Myh11, Nap1l1, Nap1l4, Naxe, Ncln, Ncoa1, Ndufa3, Ndufa5, Ndufb8, Ndufs7, Nedd8, Nlgn2, Nme2, Npc2, Nr1h3, Nsun2, Ntmt1, Nudt16l1, Osgep, Paqr6, Paxx, Pbx2, Pcolce, Pdrg1, Pfdn1,
Pgap2, Pgls, Phlda3, Pik3cd, Pitpnb, Pitpnm1, Pkig, Plcg1, Pmvk, Pola2, Polr1h, Polr2i, Pop7, Ppa1, Ppie, Ppp1ca, Ppp1r18, Prcc, Prf1, Prg2, Prph, Prr13, Psmb10, Psmb3, Psmb7,
Psmc2, Psmc4, Psmd13, Psmd2, Psme2, Ptp4a3, Ptpn6, Ptprj, Pts, Puf60, Rabl6, Rarres2, Rassf4, Rassf5, Rbm17, Rcn3, Rcor1, Rela, Rexo2, Rfc2, RGD1563521, Rhog, Rnpep, Rnps1, Rpl21,
Rpl23, Rpl6, Rps10, Rps15, Rps20, Rps3a, S100a16, S100a4, S100a9, Sae1, Samd9, Samm50, Sars1, Sdf2l1, Sdhb, Selenow, Septin1, Septin4, Septin9, Sert1, Sertad1, Sf3b2, Sfpq, Shank3, Sirt7,
Smad5, Sparc, Sptlc1, St3gal5, St3gal6, Stat2, Sumo3, Syk, Tbc1d2b, Tcp1, Thap3, Timm13, Tle5, Tmem134, Tmem147, Tmem14c, Tmem223, Tmem256, Tmem50a, Tmem51, Tnip1, Tnpo3, Tob2, Tor1aip1, Tpm2,
Tppp3, Trappc6a, Trex1, Trim35, Triobp, Tst, Tubb4b, Txnip, Tyrobp, Ubald1, Ube2z, Ubl4a, Ubqln4, Ubxn6, Unc119, Unc93b1, Uqcc2, Use1, Usp3, Usp5, Utp3, Vim, Ypel3, Yrdc, Ythdf1,
Zc3h10, Zdhhc16, Zeb1, Zfp219, Zfp414, Zfp524
